Gene list: CPC017 MCF7 24H-ag 556-10.0
Species: Homo sapiens
Database: Enrichr library LINCS L1000 Chem Pert
Set type: genes differentially expressed after treatment with a drug or compound
Resource: https://clue.io/

Up-regulated or higher (22):
AKR1C3, ANK1, CLCN7, CRISP1, CYP4A11, DNAJB4, DRD1, DSG2, EPN2, FBXO9, IFT81, INVS, ITPK1, KDM4C, MACROH2A1, MAP2K4, MBNL2, PTK2B, RNF34, RPA2, SMNDC1, TRIM2

Down-regulated or lower (8):
CILP, DEFB1, JPT2, ATP5MG, ATP8B2, CTSE, LRP10, NOP14-AS1
